TRAPPC3L
Homo sapiens, Harmonizome dataset LINCS L1000 CMAP CRISPR Knockout Consensus Signatures

trafficking protein particle complex 3-like.  (NCBI Entrez Gene Database, 100128327)

Link: https://ncbi.nlm.nih.gov/gene/100128327
Set type: gene perturbation
Association: gene-gene associations by differential expression of gene A following perturbation of gene B
Measurement: gene expression by L1000 assay

Increased expression (249):
LTF CHEK2 RARRES1 C3 PDZK1IP1 PUF60 ANO10 PLAUR SNCA SERPINB9 PI3 TM6SF1 TCN1 SRGN SLPI TM9SF3 CA2 KRT15 DDX11 SLC4A1 NES LCN2 PPBP SLC22A4 GABRP
PGD GZMK KRT5 CXCL12 GPR65 IL15 MSMO1 CNN2 KRT13 SLAMF7 GRIA2 ABCG2 CNOT4 UFSP2 RCAN1 RGS10 IMPDH2 CDH1 PADI2 ALDH1A1 BLVRB APOBEC3B SAMSN1 CD8A PRF1
CAPG ARL3 RAB13 PDCD4 DEFB1 MAL HBD MUC5AC GSTO1 BLNK CFI FCER1A DCXR EFEMP1 SIRT3 DAXX GRB14 PLGRKT MET CD59 BPGM PF4 SLC7A1 ALOX5 STOM
IFITM3 CD2 APOC1 GZMB GPR183 MPP1 S100A10 DHRS9 NELL2 CLDN8 ALDH3A1 TMEM255A EAPP GSTP1 THYN1 SELENBP1 PRPF4 JCHAIN PSTPIP2 FXYD5 HMBS POLR2I TAL1 EIF4EBP1 FABP7
DIRAS3 SLC4A4 RUVBL2 IFITM2 CYTIP KLRB1 SELL OLR1 EGR3 OLFM4 LSM5 SORBS3 MMP12 MDFIC ALDOA LTA4H LGALS13 PDE4B NMU SPCS3 ACOX3 FRG1 GIMAP4 ALAS2 MAP2K6
CCL4 GRAMD1C POLB ASNS IGFBP3 ID1 PRKCA AKR1B10 TMEM14A CD53 CLCN3 RRP8 SERPINB1 STAT4 SLC7A11 CFH FUCA1 MLF1 ARHGAP19 STK17A MNDA PLK1 RUVBL1 SORD ANPEP
KRT18 GBP2 S100A7 MAGEA3 NANS ALDH2 RPP30 SERPINB6 ATP6V1D EIF3I CCL5 MMP9 CEACAM5 CYFIP1 CAPNS1 TNIP1 SERPINA1 CYP1B1 TGM2 VWA5A MACIR PLAT ASH2L FOS GDI2
DDIT4 LASP1 CSGALNACT1 PTGDS AHSP TMEM38B XK KLK10 HMGB2 COL5A2 PTTG1 SNRPD2 CD3D BBOX1 PMP2 RTN1 LAPTM5 BANK1 ELF3 FECH CCR5 MT1X TRIM16 S100A8 SLC2A3
VOPP1 UBE2S ARG2 RPA3 SLC25A37 DHRS3 MYL6B KYNU AQP3 FBL AKAP7 HLTF STK24 FTO ENTPD1 TCEA1 HPF1 GMFG SERPINB3 SLC25A15 PITX3 JPT1 TCL1A GPR171 IL2RB
TTC1 IVNS1ABP ANXA11 STEAP1 IDI1 PRKAR2B SLC30A9 MUC5B TBC1D4 CHD7 NUDT21 IGFBP4 ICAM3 ANXA2 PSMB3 ZFP36L2 AP2S1 DRC9 CNTNAP2 ZDHHC4 ATP6V1H CSTA EEF1AKMT3 LRBA

Decreased expression (249):
MAP7, DNMT3A, IFI6, SLC38A1, NBPF10, PEG10, ISG15, PCP4, MN1, IFI44L, CASP2, TENT5A, ENPP1, ACKR3, GUSBP3, MX1, PROM1, CREB1, WASL, NFAT5, TIMM22, REV3L, AGAP1, TIMP3, DNAJA3,
IRS1, CPE, AKR1C3, SPOCK1, COL9A2, PHACTR2, RHOBTB3, TOX3, CLGN, CADM1, NOTCH2NLA, COMP, DHRS2, COL2A1, SOBP, NEAT1, CTSK, OAS3, PLEKHM1, DAPK1, WSB1, RNF115, SPIN1, PTGIS, COL15A1,
DYNLL1, NCOA3, CTSA, GUCY1A1, BBX, TGFBR3, SLIT2, KRAS, PFKL, ST18, ZNF91, PPP2R5E, SFRP4, GLS, HSD17B2, ZNF721, SGCE, ASPN, CITED2, MYCN, CALD1, RHOB, SCAF4, MFHAS1, MMP2,
TXNIP, NPIPB3, ZNF12, AMIGO2, GNA11, SERPINA5, RNASE1, MFAP4, BRD2, FBXW12, SNX7, PMP22, CEL, ATP8B1, CTSD, RSAD2, IFI27, ZNF160, CAMKK2, FBN1, PRUNE2, RGS17, MEIS1, PPP4R3A, SLC26A2,
EXT1, SRSF10, IL17RB, DPT, FAM13B, MX2, FXYD6, IFI44, STK26, DPYSL2, SDC2, MYH11, TULP3, PAX6, SIKE1, AKR1C1, TNFSF4, IFIT1, RC3H2, SLC35D1, ARHGAP29, AKR1C2, CLCN7, SOX4, ANGPTL2,
GSN, XIC, PEG3, ZCCHC2, CHD9, MGRN1, APOD, FN1, INSM1, DYNC1LI2, MYC, LMO3, NUP210, PRR11, IGF2R, ANKRD11, BRD4, TRIB1, PIEZO2, GPNMB, MGLL, CEP350, NFATC3, NUPR1, RIGI,
MAP4K5, NAV2, HOMER3, RYBP, ZNF423, PDGFRA, SPINK2, XAF1, ANKRD36, ELF4, H2BC5, OSR2, BCAT2, CDH11, EIF1AX, MED13, HAUS2, MYB, MTCL1, KMT5B, SCUBE2, WASHC5, SHB, SOS1, MTF2,
PTGER4, IRF9, TOPORS, SFTPB, SAMD4A, LPCAT1, EFHD1, CLEC2B, GCH1, CDK13, PKD1P1, NCAM1, KLF3-AS1, MAPK8IP3, PTK2B, NEUROD1, TMEM260, ITPR3, CCN3, ADGRF5, LAMP5, BAZ2B, EIF4G1, ALAS1, FBLN2,
CUX1, NXN, SYNJ2, PDPK1, KAZN, CCDC88A, SH3BGRL, ZBTB38, TFAM, MBL2, ADCY9, FNDC3B, CYP26B1, MTUS1, RRAGC, POLR1B, THBS4, CILP, POLR2D, ZNF611, DDAH1, SLIT1, NPIPA1, CCND1, GEM,
PILRB, NRIP1, RGS16, HACD3, LGR5, PNN, C1QTNF3, CYB5R3, SPATA20, LPP, CD164, NUAK1, PHIP, EOLA2, GOLGA8A, RPRD2, AGR2, EGFL6, COL4A5, RAMP1, PERP, CLEC3B, PDGFRL, INA
